# CPC014 MCF7 6H-ei-155-10.0

Organism: Homo sapiens
Source: Enrichr library LINCS L1000 Chem Pert
Set type: genes differentially expressed after treatment with a drug or compound
Resource: https://clue.io/

Up-regulated or higher (5):
- PTK2B (protein tyrosine kinase 2 beta)
- HNRNPA3 (heterogeneous nuclear ribonucleoprotein A3)
- ZNF586 (zinc finger protein 586)
- JUN (Jun proto-oncogene, AP-1 transcription factor subunit)
- PPIB (peptidylprolyl isomerase B)

Down-regulated or lower (11):
ALDOA, SSTR3, SLC22A1, TMCO1, PLXNA1, CLEC1B, PLXDC1, MTCL1, BMAL1, ALDH9A1, SIKE1
